A549 INIPARIB 100NM 72H
Homo sapiens, Enrichr library Sciplex Drug Perturbation Signatures 2025

Set type: genes differentially expressed after treatment with a drug or compound
Resource: https://jaspar.elixir.no/

Up-regulated or higher (500):
NFE2L2, NR4A3, AATF, RIN2, MIPOL1, LUZP1, RB1CC1, MYDGF, FOSL1, PLCB1, TBC1D17, EIF4B, KLHL5, ESYT2, PDE10A, PMEPA1, ELL2, CACNA2D1, RHOT1, SLC4A7, NRXN1, AKAP12, FOCAD, ZNF280D, ETFA,
MECP2, VCL, RSU1, FBXL20, ERC2, LSM14A, FKBP14, UTRN, NCOA7, SCD5, LINGO2, PTPRK, IWS1, STX16, WRN, INSR, VPS35L, AKAP13, TFPI, NTRK3, BCAS3, PLAUR, HERC4, TLN2, REEP5,
PARD3, MITF, CP, G3BP1, EHBP1, PRKRA, SESTD1, FEZ2, ARHGAP12, ALDH3B1, ITGB1, SP100, ITCH, PTK2B, USP48, VPS35, TM4SF4, EYA4, ELOF1, GGNBP2, GOLGA3, UTY, BRAF, PDE8A, CRLS1,
STOM, NAV1, RBMS2, SLC38A1, CFDP1, NDRG1, TTC19, ARHGEF11, EIF3E, PRKRIP1, LRMDA, MYADM, CEP112, NSMAF, RGS17, TPT1, ATF6, RFX3, GCNT2, DLGAP3, SLC20A1, MTMR14, MICAL3, ZNF326, FCGBP,
STK35, ARHGEF28, TSG101, PKP4, DNAAF9, ZBTB38, OGA, AKAP9, TET3, BMP6, KMT5B, HGSNAT, DNAJC3, TENM3, GALNT10, PALLD, ACOX1, ECHDC2, STAU2, PLEKHA8, AP1G1, EGLN1, MFSD6, PROSER2, ENOSF1,
AVL9, TNFAIP8, MKLN1, NT5C2, CPLANE1, MUC5B, ZCCHC7, OXSR1, XRCC5, PGK1, EFNA5, PABPC1, RBM23, ADAMTS10, MCTP1, KLF7, DHTKD1, CNOT2, WDR72, EVA1C, TMOD3, NT5DC3, JUP, GRID1, RASEF,
MYO9A, TNFRSF10B, MYCBP2, NIPBL, ZFX, AMIGO2, RPL27, FAM107B, RPAP2, LACTB, MAGI2, SERPINB1, CYP24A1, ANK3, ALCAM, UGGT2, USP9Y, CCN2, RIOK3, ATP2A2, DIS3L, TXNL1, RPS6KA3, RAB1A, APTX,
TCF7L2, SPAG7, RICTOR, RNF145, TGFBR2, USP36, UACA, SNX9, PARM1, BLTP1, DNMT3A, RBM10, SHANK2, TMEM164, TMEM230, DCAF5, OPHN1, PHACTR2, EZR, DHX57, CAMK1D, TRIM44, ETNK1, CTPS2, TFDP2,
SSH2, RPL11, PUM1, LARP1B, SERPINE1, MAPK8, R3HDM2, CEACAM1, TXNRD1, SLC22A23, EXOC6, RBPMS, ARHGAP21, IGFBP3, SEC24D, TPM4, TTC28, COP1, ARIH1, NUCB1, PHLDB2, CYB5R3, TMEM123, PHLPP1, COG5,
IGFBP4, RCOR1, GOLGB1, CEP290, B3GALNT2, KATNBL1, CASP9, MYO1D, CDC42BPA, ERGIC1, PSEN1, KIAA0319L, SLC39A11, NEK9, BICD1, MDM2, GIGYF2, TAF2, LMCD1, PRKCA, FN1, SLC38A2, DNAJC7, SERINC3, EPN2,
GOLGA1, TP63, RRBP1, LANCL1, LAMB1, AKT3, DGKD, FNDC3A, RHPN2, ST6GAL2, NEBL, ARID2, PCLO, RPLP2, P3H2, EPS8, COL4A5, CYP2S1, HMGCS1, BMPR1A, BBS4, TGFBI, PCMTD1, CCDC6, TGFBR1,
MVP, TNKS2, MYH9, GCC2, HIVEP1, SLC25A21, HIP1, BDP1, SRGAP1, ZNF638, JUN, SENP5, SRSF4, CRADD, HOMER2, LPGAT1, NUMB, NR4A1, GPCPD1, LOC102724023, TUBD1, MAML3, UBP1, RNF216, PPA1,
ATOSA, WSB1, CTSL, SIL1, ZMYND8, VKORC1L1, DENND4A, NCOA1, CNTN1, LRPPRC, DUSP5, HORMAD1, GSE1, IL1R1, THRB, UBE4B, PRKN, YWHAQ, ULK4, NECTIN2, TPM1, DTNB, CNTNAP3B, PATJ, USP53,
IGF1R, VPS50, FOSB, CATSPERB, AVPI1, ATXN10, MPHOSPH9, SEMA3A, SDCCAG8, FAM177A1, RPS27A, PELI1, GAB2, DYM, PTPRJ, TM9SF3, ERBB2, FAAP20, OSBPL1A, CACNA1D, UNK, CACNB2, GOLM2, RFX7, OPN3,
WWC1, RHOBTB1, USP34, MSI2, CASK, RRP12, TIMD4, RAP1B, GOSR1, ZDHHC21, GFPT1, FSTL4, LIPH, YWHAZ, ACYP2, MAP3K14, CBFA2T2, RPAIN, SCN9A, LRBA, TMTC2, ERLEC1, SEC31A, MTCL1, FILIP1,
EYA3, TP53BP1, MELTF, RPL13A, SCFD1, AARS1, RBM39, ANKRD11, PON2, WWP2, CPEB4, HNRNPUL1, RPS16, LMBR1, RABGAP1L, DYNLRB1, ARHGAP18, SYNE2, DIP2C, GOLPH3L, SNAP25, SREBF2, FBXW7, ERN1, CANX,
PACS1, SPAG9, RNF103-CHMP3, PDGFD, ZMAT4, NRG1, THOC2, NBR1, ARB2A, ACAD10, MMP24, ARMH4, NKTR, TM9SF2, PDE4D, ERRFI1, FBXO28, SLC25A37, BCAS1, DCTN4, TBC1D5, HEXB, MIDEAS, SMG6, ATE1,
CSTPP1, GNE, TANC1, ZDHHC5, CDYL, CADPS2, RARRES1, MYOCD, TMEM156, ERP44, MIA3, APP, PAPPA, ERC1, HNRNPH3, PTEN, ARID1B, NRP2, PREPL, ARFGEF1, FRMD3, KDM2A, FGA, CAMTA1, ANXA4,
RERE, NOL3, ABHD2, NCEH1, GABARAPL1, CDC50A, INPP4B, ABCC3, DSPP, MCU, LARP4B, TBC1D32, LDLRAD4, GPRC5A, FDPS, MUC5AC, TBC1D12, SH3KBP1, STK24, ARHGAP26, DNM1L, PCDH9, AGO4, RORA, B4GALT1,
YBX3, RALGAPA1, SIRT2, TBC1D8, PLA2G4A, BICC1, ZFP14, PDXK, CD151, TANC2, SUMF2, NFAT5, SIPA1L1, AKAP10, ZFAND6, ITFG2, DIAPH2, PLPP3, THSD7A, METTL15, FBXL2, UTP6, RNF19A, RFX2, ZBTB20

Down-regulated or lower (500):
SEC11A, GAPDH, FADS2, MRPL13, DTL, ITFG1, AP2M1, PTBP2, CDHR3, DDX42, PTGR1, HADHA, MCM10, CHD3, AGR2, AKAP1, UBE2Z, MTHFD1L, WDR35, XPO7, APLP2, TUBGCP5, LRRFIP1, PRKDC, INTS9,
UQCRC1, NF1, QSER1, CCT5, MYO19, LSM5, FOXM1, RRM1, ATP2B1, STK32B, TSLIG1, GAN, CNKSR3, DAG1, AHCYL1, SGCD, KANSL1, BRD4, S100A6, MAGT1, PRG2, POLR1A, BIRC6, JMJD1C, HP1BP3,
TOMM70, DCTN1, CLN6, SQSTM1, ATP1B1, SLC38A9, CTSD, CLIP1, EIF3B, IGF2BP3, PDLIM5, TNRC18, SLC3A2, EFL1, UGGT1, STIL, SLC1A5, XIAP, COX7C, WAPL, ZFR, PRPF8, CTNNA1, SAE1, NCOA3,
DHX29, MAP4, TRIM24, RHBDD1, HACD3, SEMA4B, DSTN, RPS5, WDHD1, SMG1, SLC38A10, ABCC1, TAF3, VRK1, RPH3AL, RESF1, CCND1, UQCRFS1, ATXN2, PHIP, REV3L, PDIA6, PLEC, NEIL3, EPRS1,
MED27, AKR1C1, FTL, PHACTR4, RBMX, GSK3B, FTH1, SCARA5, NOL10, PSMA4, TKT, CUX1, AKR1C2, ABCC2, ZMYM2, SEPTIN9, SUPT3H, PLPP1, MRPS34, RABEP1, CEBPZOS, NR2F2, HSPA5, AAK1, SLC45A4,
VPS13C, NSD3, RHBDD2, SLC35F3, RPL4, PCNX1, SPIDR, RRN3, FLNA, NUP160, COX5A, SNRNP70, GSPT1, BLVRB, IKBIP, GRAMD1B, CBX5, WDR43, DCUN1D4, SUMF1, SBNO1, KMT2E, SPPL2A, STX8, NOP58,
YTHDC2, KRT18, NPTN, MAGI3, TUBA1C, SSR3, MAP2K4, CCT2, ZKSCAN1, VCP, NACA, PTGES3, AFG2A, IGSF11, NUMA1, KIF18B, HSP90AB1, MAP3K5, CKAP4, MDN1, CCDC34, GGCX, TSKU, PLP2, PRC1,
SRRM1, GK5, ARID4B, TMEM161A, WWOX, MPG, AP3B1, BRI3BP, NCOR2, L2HGDH, ARHGAP17, UBE2R2, ATP6V0A1, STRBP, CHFR, NRIP1, DDX1, ATRX, FAM219A, TPX2, UBAP2, UBB, BRCA1, ADAM10, CDKAL1,
NQO1, POLK, ARHGAP5, N4BP2L2, PTPRM, OSGIN2, SPATS2L, CMSS1, GOLM1, HERC1, ABTB3, RPL27A, CASP8AP2, GPATCH8, ATP1A4, TAF15, CLU, KRT8, ASPM, ECPAS, HNRNPF, ATRN, FAM193A, GPX2, TMPO,
ARRB2, NRCAM, ANKRD28, METTL16, SUGP2, CUEDC1, PSMA1, NSD2, PCDHB16, EPB41L2, EDF1, ZRANB3, RPLP1, GTF3C4, SLTM, SYNCRIP, ANP32A, DIAPH3, VPS72, ADCY8, TOP2A, ACACA, FBL, DENND5B, TUBB,
NFIB, NLN, FAF2, TAOK1, TMBIM6, DHRS3, KDM3B, ABL2, MAD1L1, MRTFB, ANKFY1, ASPH, LDHB, RPRD2, HID1, PHGDH, CST3, SMAD6, ALDH3A2, EPHX1, RAD51B, SUMO1, TCEA1, LMAN1, PHF20,
RPS21, FGFR1, EIF5AL1, SLCO3A1, YY1, RBM6, CSNK2A2, CDCA2, MAN1B1, SFTPA2, DENND6A, UGDH, TMED10, PCM1, LRP10, ANXA2, CENPA, TLR6, MTDH, KPNB1, TTL, ALDH1A1, PNPT1, PKN1, HERC2,
IQGAP1, UBL4A, CAPNS1, CALR, KRT81, ZNF3, ELP4, RBBP7, CLTC, TOPBP1, GOLGA4, SLC12A2, RTN3, TPR, CAPRIN1, TCERG1, SCAPER, SOS1, ENAH, NOTCH3, ANAPC5, P3H4, NUCKS1, OPA3, NCOA6,
ENO1, PLCE1, POLA1, AGPAT5, KNL1, DOCK10, SMIM44, ILF2, NUP155, BPTF, MARF1, PDE4B, AAGAB, FAM222B, PFN1, ATAD2, SND1, NFIA, WWTR1, ZFAND3, RBMS1, TUBB4B, RNGTT, APRT, TAOK3,
PLIN4, TESC, TRIM37, ASAP1, PPP1R12A, HSP90AA1, RARB, MGME1, RAB10, TMEM120B, TMEM245, AOPEP, CPLX2, SSH1, GCLM, FOXP1, TRPM7, ZNF207, IMMP2L, SYT1, TNPO3, CHPT1, NEDD1, ALDH3A1, CCNI,
GTF2F2, RCL1, CNOT10, FGD6, RBFOX3, USP32, ANKRD17, PDS5A, MZT2B, RAPH1, CTCF, MUSK, AGFG1, DCBLD2, RPS12, NAP1L1, KRT7, DDX24, PALS2, PPP3CA, DNAJA1, KDM1A, LPCAT3, THADA, PRMT3,
NEDD8, ANP32B, IPO7, KYNU, PSMB7, DDX46, VEZT, KLF3, NRP1, NEDD4, GTF2IRD1, RPS13, KIF5B, UBR4, PRKAG2, PACSIN2, KDELR1, SLC7A5, WDR7, TRAP1, LGR4, LAMP2, ANLN, URI1, ATAD5,
HNRNPU, SFXN5, HDLBP, EIF4A3, PKM, BSG, PARP4, PSMD8, AP3M1, CCDC91, SULF2, ACTN4, RBM47, PTGES2, OLA1, MAP3K2, MKI67, FOXN2, FSD1L, NME7, CENPP, MSH3, GATAD2B, CLIP2, RPS8,
DENND4C, GCN1, LARGE1, CELF1, SGMS1, KIF3B, FAF1, SRPK1, AUTS2, FANCA, NEDD4L, MLEC, RPL36, SON, MASTL, EEIG1, BRIP1, CENPF, TBC1D4, MMS19, JPT1, OSBPL10, ORC3, PRDM2, TXN2,
NAMPT, RPL35, TRIR, ZFYVE28, PRKD2, HS2ST1, ATP8B1, CAND1, CORO1B, SPTBN1, EPB41L4A, ZNF37A, RTTN, AKR1B10, ZNF609, ZNF652, BTG1, CYRIB, ACLY, MAP7, FTSJ3, TARS1, EIF5B, HSPA4, KIF13A
